# CPC008 HCC515 6H-ncgc00184830-01-10.0

Organism: Homo sapiens
Source: Enrichr library LINCS L1000 Chem Pert
Set type: genes differentially expressed after treatment with a drug or compound
Resource: https://clue.io/

Up-regulated or higher (116):
- ABI2 (abl interactor 2)
- ACOX1 (acyl-CoA oxidase 1)
- ACSL5 (acyl-CoA synthetase long chain family member 5)
- ADCY9 (adenylate cyclase 9)
- AICDA (activation induced cytidine deaminase)
- AKIRIN2-AS1
- AKR1A1 (aldo-keto reductase family 1 member A1)
- ALG8 (ALG8 alpha-1,3-glucosyltransferase)
- ALPK1 (alpha kinase 1)
- ANKRD12 (ankyrin repeat domain 12)
- ANKRD34C (ankyrin repeat domain 34C)
- ARHGAP12 (Rho GTPase activating protein 12)
- ARHGAP32 (Rho GTPase activating protein 32)
- ASAP2 (ArfGAP with SH3 domain, ankyrin repeat and PH domain 2)
- ATP8B2 (ATPase phospholipid transporting 8B2)
- ATXN2L (ataxin 2 like)
- BAZ2A (bromodomain adjacent to zinc finger domain 2A)
- BET1 (Bet1 golgi vesicular membrane trafficking protein)
- C11orf71 (chromosome 11 open reading frame 71)
- C2orf72 (chromosome 2 open reading frame 72)
- CACTIN (cactin, spliceosome C complex subunit)
- CALCRL (calcitonin receptor like receptor)
- CALU (calumenin)
- CAPN10 (calpain 10)
- CAST (calpastatin)
- CCDC59 (coiled-coil domain containing 59)
- CD44 (CD44 molecule (IN blood group))
- CD80 (CD80 molecule)
- CEP104 (centrosomal protein 104)
- COL2A1 (collagen type II alpha 1 chain)
- COPS7B (COP9 signalosome subunit 7B)
- COX7B (cytochrome c oxidase subunit 7B)
- CYP1A2 (cytochrome P450 family 1 subfamily A member 2)
- DLGAP2 (DLG associated protein 2)
- DPT (dermatopontin)
- DRD1 (dopamine receptor D1)
- DYNC1LI1 (dynein cytoplasmic 1 light intermediate chain 1)
- EDEM1 (ER degradation enhancing alpha-mannosidase like protein 1)
- EIF5A (eukaryotic translation initiation factor 5A)
- ETV2 (ETS variant transcription factor 2)
- FOXM1 (forkhead box M1)
- GAPDH (glyceraldehyde-3-phosphate dehydrogenase)
- GJB3 (gap junction protein beta 3)
- GOLGA1 (golgin A1)
- GTF2E2 (general transcription factor IIE subunit 2)
- GYG2 (glycogenin 2)
- HBB (hemoglobin subunit beta)
- HDAC6 (histone deacetylase 6)
- HHLA1 (HHLA1 neighbor of OC90)
- HSPA1L (heat shock protein family A (Hsp70) member 1 like)
- HTR5A (5-hydroxytryptamine receptor 5A)
- IDH3G (isocitrate dehydrogenase (NAD(+)) 3 non-catalytic subunit gamma)
- IER3IP1 (immediate early response 3 interacting protein 1)
- IFNA14 (interferon alpha 14)
- IFT74 (intraflagellar transport 74)
- IFT81 (intraflagellar transport 81)
- IGFBP6 (insulin like growth factor binding protein 6)
- IGHM (immunoglobulin heavy constant mu)
- IL12A (interleukin 12A)
- IL22RA1 (interleukin 22 receptor subunit alpha 1)
- IRS4 (insulin receptor substrate 4)
- ITGA4 (integrin subunit alpha 4)
- ITGB2 (integrin subunit beta 2)
- ITGB4 (integrin subunit beta 4)
- ITIH4 (inter-alpha-trypsin inhibitor heavy chain 4)
- IVD (isovaleryl-CoA dehydrogenase)
- KDM4A (lysine demethylase 4A)
- KIF17 (kinesin family member 17)
- KIF18B (kinesin family member 18B)
- KLHL26 (kelch like family member 26)
- KLK8 (kallikrein related peptidase 8)
- KRAS (KRas proto-oncogene, GTPase)
- KRT10 (keratin 10)
- LAMB4 (laminin subunit beta 4)
- LAMC3 (laminin subunit gamma 3)
- MAP2K2 (mitogen-activated protein kinase kinase 2)
- MEIS3P1 (Meis homeobox 3 pseudogene 1)
- MTMR7 (myotubularin related protein 7)
- NBR1 (NBR1 autophagy cargo receptor)
- NCR3 (natural cytotoxicity triggering receptor 3)
- NMRK1 (nicotinamide riboside kinase 1)
- NOX1 (NADPH oxidase 1)
- NOX4 (NADPH oxidase 4)
- NPTN (neuroplastin)
- NR4A3 (nuclear receptor subfamily 4 group A member 3)
- NRG1 (neuregulin 1)
- NRXN2 (neurexin 2)
- NTRK2 (neurotrophic receptor tyrosine kinase 2)
- OR10J1 (olfactory receptor family 10 subfamily J member 1)
- PARD3 (par-3 family cell polarity regulator)
- PLCB3 (phospholipase C beta 3)
- PMEPA1 (prostate transmembrane protein, androgen induced 1)
- PNLIPRP2 (pancreatic lipase related protein 2 (gene/pseudogene))
- PRAMEF11 (PRAME family member 11)
- PRAMEF12 (PRAME family member 12)
- PRCP (prolylcarboxypeptidase)
- PRY (PTPN13 like Y-linked)
- PSG3 (pregnancy specific beta-1-glycoprotein 3)
- PTPRF (protein tyrosine phosphatase receptor type F)
- QKI (QKI, KH domain containing RNA binding)
- RAD50 (RAD50 double strand break repair protein)
- RB1 (RB transcriptional corepressor 1)
- RIPOR1 (RHO family interacting cell polarization regulator 1)
- TAF1A (TATA-box binding protein associated factor, RNA polymerase I subunit A)
- TAF4 (TATA-box binding protein associated factor 4)
- TAPBPL (TAP binding protein like)
- TBC1D1 (TBC1 domain family member 1)
- TGFB2 (transforming growth factor beta 2)
- TMEM97 (transmembrane protein 97)
- TWF2 (twinfilin actin binding protein 2)
- UBE2C (ubiquitin conjugating enzyme E2 C)
- UBR7 (ubiquitin protein ligase E3 component n-recognin 7)
- ULK2 (unc-51 like autophagy activating kinase 2)
- XK (X-linked Kx blood group antigen, Kell and VPS13A binding protein)
- ZNF132 (zinc finger protein 132)
- ZNF821 (zinc finger protein 821)

Down-regulated or lower (103):
JADE2, EPHA3, C2, CASP10, ZYX, HCG4, AP1M2, BHMT, FDFT1, STUB1, BTC, CYP3A43, CYP2C9, BNIP3L, DLEC1, ESS2, SOX11, JPT2, DPF2, WDR26, RAC2, DENND3, DCLK2, DCAF6, ZSCAN16,
FGA, SH3BP5, GRIN2C, ATXN7L1, FKBP4, PIN1, ZNHIT2, PHKB, CCL13, DLGAP1, JMJD6, AQP1, KLHL21, EGFL6, MPC2, STAT5B, ZNF783, CSTF2T, TFAP2A, RXYLT1, APOBR, PGRMC1, TMEM267, BCR, PCM1,
ARHGAP25, STK25, ATF4, DEGS1, ATP9A, SQOR, ZNF586, GTF3A, FOXG1, OPLAH, AKR1C1, PSPH, ARID5B, GARRE1, CERS4, TCERG1, CASP3, EGFR, KIF14, H3C8, ADH5, FOXJ2, ZSCAN12, CRY2, PPP1R17,
ASIC2, FNDC3A, ZNF79, ZNHIT6, APOA1, SMYD3, ZZEF1, DCUN1D4, CREB3L1, CAMK1G, CLDN7, CCN2, SMNDC1, HRK, DICER1, ALDH18A1, PSMD9, BMP2K, HAND2, CTSD, CARMIL1, ATG9A, HOXD10, LPGAT1, CYLD,
FGFR2, CRHR1, FAM149B1
